Set: CPC019 A375 6H-BRD-K10649245-10.0
Species: Homo sapiens
Database: Enrichr library LINCS L1000 Chem Pert
Set type: genes differentially expressed after treatment with a drug or compound
Resource: https://clue.io/

Up-regulated or higher (61):
ACTG1, AKAP13, ALDH7A1, ANGEL2, ANGPT2, APLNR, ARHGEF18, ATP9A, BRD3OS, CALHM2, CAPRIN1, CARMIL1, CCL5, CCND2, CD8B, CHAC1, CHMP4A, CYP2E1, DDR2, DNMT1, EHMT1, FUBP1, HSPH1, ID4, IDH3A,
IDS, IL12A, IMPDH1, INO80B, ITGA4, ITGB3BP, KRT12, KRT13, MARS1, MCOLN1, NEU2, NPBWR2, NPRL3, NR2F6, OR10J1, OSBPL7, P2RY2, PNLIPRP2, POU3F2, PPP1R13L, PPP1R14B, PSG1, PYGL, RABEPK, RECK,
REEP4, RNF19A, SFRP1, SOS2, SPINK2, SYNRG, TFPI, TGFBR2, UCP3, YME1L1, ZNF407

Down-regulated or lower (16):
ABCF3, ARMCX6, ATP6V1E1, ATXN7L1, C6orf62, CRB1, DNAJC15, DNASE1L1, DPT, EHMT2, EPS15, ERBB3, HCG4B, HLA-DMA, MVB12B, SYK
